Organism: Homo sapiens
Source: Enrichr library Sciplex Drug Perturbation Signatures 2025
Set type: genes differentially expressed after treatment with a drug or compound
Resource: https://jaspar.elixir.no/

Up-regulated or higher (500):
ABCA12 ABHD17C ACACB ACER2 ACSL3 ACTG1 ACYP2 ADAM15 AHI1 AKAP9 ALCAM ANK3 ANKRD11 ANKRD13D ANKRD17 AOPEP APP ARFGEF2 ARHGAP10 ARHGEF10L ARID1A ARID1B ARID2 ARIH1 ARL15
ARMC9 ARPP19 ARSG ATF7IP ATL3 ATOSA ATP1A4 ATP6AP2 ATP9A ATRNL1 ATRX ATXN2 ATXN7L1 BABAM2 BAG1 BASP1 BAZ2B BCAS1 BCL2 BCL2L13 BCLAF1 BCOR BMPR2 BRWD1 BSG
BTBD1 BTBD7 BTBD9 BTN3A3 BZW1 BZW2 C1QTNF6 CACNB2 CADM1 CALR CAPN8 CAPZA1 CARMIL1 CCAR1 CCDC148 CCDC170 CCDC6 CCN5 CCNT1 CCSER1 CD55 CD59 CD9 CDC42SE1 CDK13
CEMIP2 CHD8 CLASP2 CLIC4 CLSTN1 CLTC CMIP CNOT4 COA1 COBL COG5 COPA CORO1B COX6C CPE CSDE1 CSNK1D CST3 CSTPP1 CTNNA1 CTNND1 CTSB CYB561 DCLK1 DENND4A
DEPTOR DLG5 DNAAF9 DNAH14 DNAJC5 DNASE1 DNM2 DOCK1 DOCK5 DSCAM DSPP DST DSTN DUSP16 EAPP ECPAS EEIG2 EIF2AK1 EIF2AK3 EIF4G3 EIF5 EIPR1 ELAPOR1 ELF4 ELP2
ENOSF1 ENPP1 ENSA ENTREP1 ERBB3 ERBB4 ERC2 ERGIC3 ERH ERMP1 ETFA EXOC4 EYA2 FAF1 FAF2 FAM120A FASN FAU FAXDC2 FBXW11 FERMT2 FGD4 FGF12 FHIP1A FLNA
FLNB FLOT1 FMN1 FOXP1 FUBP1 GLRA3 GNA14 GNAI2 GNB1 GOLGB1 GOLPH3 GON4L GPHRA GRAMD1A GREB1 GRIK5 H2AC6 H2BC8 HDLBP HELZ HERC4 HIVEP1 HIVEP3 HLA-A HMGCR
HNRNPC HOOK2 HP1BP3 HS3ST3A1 HS6ST3 HSP90B1 HSPA9 IER3 IGF1R IMMP2L INPP4B IQANK1 IRS1 IRS2 ITGB4 ITGB5 JAK1 JAK2 JMJD1C KAZN KDELR1 KDM5A KDM5B KDM7A KIAA0319L
KIAA1671 KLF7 KLHDC10 KLHL28 KMT5B KPNA4 LARP4B LDLR LDLRAD4 LMCD1 LMNA LONRF2 LPGAT1 LPP LRBA LRP5 LRRFIP1 LRSAM1 LTAP1 LXN MACROD2 MAML3 MAN2A1 MAP2K5 MAP3K5
MAP7 MAP7D3 MAPK10 MAPK1IP1L MARCHF7 MAVS MBTD1 MBTPS1 MCCC2 MDM2 MED13 MED13L METTL8 MIDEAS MLEC MLPH MOGS MORF4L2 MREG MRPL13 MRRF MTDH MTMR3 MUC5B MXD4
MYADM MYL12A MYO16 MYO5C MYOF N4BP3 NACA NAV2 NBEAL1 NCEH1 NCK1 NCOA3 NEBL NECTIN2 NEDD9 NEK7 NEK8 NFAT5 NFX1 NGLY1 NIPAL2 NIPBL NOS1AP NR3C1 NR4A3
NSD1 NUCB2 OGA OPHN1 OVOL2 PABPC1 PACS1 PACSIN2 PAIP2 PAN3 PARD3B PATJ PAWR PCBD2 PCM1 PDCD4 PDE4D PDE8A PDLIM5 PER2 PFDN4 PFKFB3 PHACTR4 PHF3 PJA2
PLCB4 PLEC PNKD POGZ PPM1D PPP2R3C PPP2R5A PRICKLE2 PRKCSH PRPF3 PSD3 PSMA2 PSMB5 PTGES3 PTK2 RAB10 RAB1A RAB3D RABEPK RABGAP1 RABGAP1L RABL3 RACK1 RAP1B RASSF8
RBL2 RBM14-RBM4 RBM39 RDH11 RDX REPS1 RERE RHBDD1 RHBDD3 RHOA RHPN2 RMDN1 RMND5B RNF115 RNF149 RNF19A ROBO1 ROCK2 RPL10A RPL11 RPL12 RPL13A RPL15 RPL18 RPL18A
RPL19 RPL21 RPL27 RPL28 RPL29 RPL30 RPL32 RPL35 RPL35A RPL37 RPL37A RPL38 RPL5 RPL6 RPL7A RPL7L1 RPL8 RPLP0 RPLP1 RPN2 RPS11 RPS13 RPS14 RPS15 RPS17
RPS18 RPS19 RPS2 RPS21 RPS23 RPS25 RPS27 RPS27A RPS29 RPS3 RPS5 RPS6 RPS6KA2 RPS7 RPS8 RPS9 RPSA RSL24D1 RXYLT1 SASH1 SCAPER SCD SEC31A SEC62 SELENOI
SEPTIN9 SETD5 SETD7 SF3B1 SFXN1 SGCG SGMS1 SGPP1 SH3BP5 SH3D19 SH3YL1 SHANK2 SIPA1L1 SIRT1 SLC26A2 SLC35F5 SLC38A2 SLC39A6 SLC43A2 SLC4A10 SLC7A2 SLC9A8 SNX10 SPATA20 SPTSSB
SRGAP1 SS18 SSH2 SSR1 STAG2 STRN3 SUMF2 SVIL SYT10 TAC4 TBC1D5 TBCK TFF1 THADA TLK2 TM7SF3 TM9SF3 TMBIM6 TMED10 TMEM117 TMEM120B TMEM135 TMEM161B TMEM50B TPD52
TPM1 TPM4 TPT1 TRIM27 TRPM7 TTC17 TTC3 TUFT1 TYW1 UBE2E1 UBE2H UBE3C UBR5 ULK1 UNC13B UQCRC2 USP32 USP43 USP8 VCL VEZT VGLL4 VMP1 VPS13B VPS13D
VPS53 VPS72 WASF2 WDR70 WHRN WIPF1 WWC1 XIAP XPR1 YWHAB YWHAZ ZBTB11 ZBTB20 ZBTB35 ZC3HAV1 ZFAT ZMYM2 ZMYND11 ZMYND8 ZNF398 ZNF516 ZNF644 ZRANB3 ZSWIM6 ZZEF1

Down-regulated or lower (494):
NDUFS6, SLC1A5, WWOX, DHTKD1, RAD51B, PARPBP, ATAD2, GUSB, SF3B2, FRMD5, EPB41L5, TMEM260, HMGB1, POM121C, OSBPL10, CEP192, SOX4, PRKD2, CEP83, LGALS3, BRCA2, UBAC1, PRR11, LSG1, AVL9,
NRDC, GABPB1, SNTB2, PRR14L, LCORL, PTPRS, PMM2, ZFR, GSK3B, HECTD4, DDAH1, RPS6KB1, RABEP1, TRIM37, TANC2, CLTA, SYTL2, SMURF2, GATA3, SHISA9, HECW2, EVL, CHSY1, RAB22A, TOM1L2,
ZDHHC7, SLC12A2, MED12L, POLK, OGT, H3-3B, S100A11, SOS1, CACNG4, MTCH2, STIL, SCARB1, EIF2AK2, PARP9, KANK2, NHSL1, TMEM41A, MICU2, NOSIP, DLG1, FER, ESR1, THSD4, CMTM8, FRYL,
LIN52, VAV3, H1-10, PKM, PRPSAP1, TMSB4X, IFI6, SRPK2, CDV3, SPATS2, ANP32B, SLC25A15, WDHD1, PERP, RBL1, PPM1B, COMMD1, SMCHD1, NRP1, DAGLB, AGGF1, CCNB1, PDS5A, NFIB, NCAPG2,
CALCR, BCAS4, ABCB9, ADAR, NECAB1, SULF2, NAALADL2, POLA2, CASK, MAGI3, NHERF1, PTBP1, KAT6B, RRM2, SPOP, MIS18BP1, GPR137C, PARP14, HSPH1, TUBB, DTNA, ZNF292, ZNF804B, ELOF1, SEPTIN7,
TAB2, PDS5B, PPM1E, MAP4, SPIDR, PTPRK, PPP1R12B, NPAS3, FOXM1, KRT8, TTK, TPX2, PPM1L, RNF216, SRSF7, RNF114, MLLT3, NTN1, PRC1, KYNU, SETX, E2F7, SERPINA3, KPNA2, TMEM131,
TOM1L1, CALM1, PTMA, RMND1, NALF1, PPIB, CLSTN2, TUBB4B, SLC16A6, TRAPPC9, KRT18, THEM6, BRCA1, CTNNA3, TET2, ADAM17, KRT80, AHCYL1, MROH1, NUP58, CHD1, ZNRF1, PA2G4, IGFBP5, POU2F1,
PNISR, RHOBTB3, DAAM1, ARTN, HELZ2, CD44, LUZP1, BRI3BP, ZNF367, RNASE3, HMCN1, KDM3B, BICD1, PLCB1, PLK2, GAN, GPRC5A, ADCY1, RRBP1, AKR7A2, ABCA5, CTSD, EMC10, JARID2, DNMT1,
PIAS1, GGA2, ABCC3, ARHGAP32, CKAP4, PITPNC1, SAMD4A, COBLL1, DCAF10, CBX3, MED27, CKAP5, GSE1, NAV1, IPO9, AFF4, EPS15L1, ITPR2, SAE1, SUGP2, CA12, TUBGCP5, ECHS1, NPLOC4, SMG7,
UBR2, XPO1, TPBG, NF1, DIAPH3, DYNC1H1, ST8SIA6, TRIM33, SMYD3, MTR, SLC38A10, PMEPA1, PCED1B, CNKSR3, ABTB2, ANKLE2, PIGL, CAPN7, CXXC5, IDH2, TAF3, ANKRD50, UBA1, COX6B1, LY6E,
SND1, NUSAP1, FBXW7, TAF12, KPNA3, BAZ1B, SMIM44, MGP, ASAP1, MKI67, PTPRJ, FANCI, BRIP1, MAST4, TTC39C, PPP2R2D, NCKAP5, SPATS2L, RNGTT, AKAP1, TRRAP, RNF213, GNA12, ABL2, TOP6BL,
GREB1L, AP1S3, TNPO2, UGDH, SMC4, MAD1L1, PLXDC2, ST8SIA4, ACTN4, CENPE, NAT8, TOP2A, ZFP36L2, TUBD1, NOTCH2, KIF13A, DOT1L, CACNA1C, ROCK1, FBXW4, TULP4, NELFE, CCT3, CHD4, HNRNPR,
GTF2IRD1, ZFP36L1, RCOR1, UBE2E2, HACD2, JADE2, TMEM132A, SHTN1, PRKAR1B, TMPO, EXOSC8, ARID5B, MYO5A, CPA6, TCF7L2, TMEM178B, GNGT1, ZFAND3, EPHA4, ATMIN, SLCO3A1, MRTFA, FTO, LMNB1, DNAJC1,
BCAS3, CEP135, AKAP11, SYT12, ZNF236, CENPF, GALNT11, MYO9B, PKN2, SACK1H, FZR1, GPC6, ELOVL2, RALGPS2, ZDHHC20, OGFR, TOPBP1, QSER1, TLN2, PKMYT1, ADCY9, HSPB1, EMP2, SCD5, ZMIZ1,
PLXNA4, EZH2, TMEM64, DDX6, SMAD3, FAM222B, COPE, TUBA1B, ARHGAP11B, PDXK, SLC6A14, CCND1, STC2, SET, LLGL2, KTN1, SIDT1, HSP90AA1, PUM2, SYNE2, TRIP6, DPP9, EXOC3, MELK, KRT19,
GNPDA1, RAB25, CEP128, PTPRA, VAV2, NUP160, ATG5, APBB2, EBPL, ANLN, ASH1L, SKAP2, SIPA1L3, LTO1, CTNND2, GRB2, NRG3, FUT8, EP400, PPM1H, PTPRG, TPM3, WAPL, INVS, ARHGAP35,
PTRH2, DENND1A, LUC7L, DLGAP5, PPP1R13B, RAD9A, TMEM127, ADGRV1, SATB2, PRKDC, LARGE1, TBC1D8, NUP188, COX5A, ZNFX1, ESYT1, CRY2, S100A13, STAT1, PTEN, NPHP4, WASHC5, HSP90AB1, TMCC1, ARMH3,
MSRA, SACK1B, H2AJ, B3GALNT2, STXBP5, PTPN11, NCOA1, SLC24A3, CENPP, SMURF1, SKA2, HSPA8, RPAP2, NFATC2IP, CDT1, SLC3A2, EXT1, SLC16A7, TUBGCP3, PIK3R1, THRB, PBX1, STRBP, IFI27, POTEF,
PBX3, CEP290, CELSR1, PSMD2, MCM7, TACC1, CEP55, ORC5, GPS1, NIBAN2, MCM3, PCDH7, MALRD1, TPI1, RAPGEF1, MRTFB, FUS, PPM1G, XRCC5, RBM25, IP6K1, AREG, FNDC3B, LRIG1, MAP3K1,
KIF4A, PARD6B, BDP1, SCAF4, CCDC137, AAK1, CDC25C, ENO1, MAP3K9, DHDDS, PHLPP1, TK1, RARA, TENT4A, VDAC2, NFATC3, STK4, FKBP15, ORAI2

Gene set: MCF7 CEP-33779 10UM 24H
